Organism: Homo sapiens
Source: Harmonizome dataset CMAP Signatures of Differentially Expressed Genes for Small Molecules
Set type: small molecule perturbation
Association: gene-small molecule associations by differential expression of gene following small molecule perturbation
Measurement: gene expression by microarray

Increased expression (98):
SEC24A TGFB2 ZNF639 SPTBN1 STK24 ZNF783 ADAP2 RB1 PPARA CDH15 PENK MYL10 HUWE1 BIRC3 TRAF3IP3 NEUROD1 GPRC5B PEAK1 FGF5 PTPRR ATP6V0A2 SERPINE1 PRKCE FGF1 PRPF18
CTNND2 GK MBL2 B3GNT4 FYB1 DDO CEND1 CTNS ZHX3 MAP3K13 CHKA ZNF234 DGKD CISH MRPL41 SIGLEC6 TAT WNT16 CLTCL1 ST18 SLN TSPOAP1 PDK4 MRTFA MAP2K7
CACNA1D CXCL8 CTAG2 CCN1 SRSF5 LYRM9 PSORS1C1 COL14A1 KHSRP ORC5 BBC3 SOX15 LGR5 CACNB1 ZNF778 NAV3 NDUFAF5 OR2H2 HSD17B6 ICOSLG GHRHR PCDHA5 PAX4 MXD4 RAP1GAP
SRSF7 ITGA8 HERPUD1 DENND3 SAMD4A KRT34 DUOX2 RHCE ETV6 WDR1 TLN2 MAN2A2 GSK3A PRPH GREB1L KIR2DL1 IRF5 RUNX1 GPSM3 REPS1 C1orf116 FBXO31 HHAT

Decreased expression (98):
ZFP30, LOC390998, GRTP1, TRIM9, ZNF253, SH2D2A, CD68, H2AC14, PALMD, TENM4, NKX3-2, LRRK1, MFHAS1, KCTD15, PRR15L, SPTLC3, TRIM25, DDX54, FAM184A, C1QTNF1, PITPNM1, SLC14A1, SEMA3A, RPS17P5, TGIF1,
SMUG1, SAMD9, SATB1, NDRG4, RNF122, ADAM2, SUZ12P1, MCC, FMO4, C3, CPNE7, DRC4, SCGB2A2, MTHFSD, MGP, ARHGEF26, SLC67A1, NDP, DUSP8, NSUN3, PALM, HOXC13, AKAP5, PHKG2, CES3,
PCOLCE, PDE6C, ZNF552, IREB2, SAYSD1, CYP26B1, FCGR2A, SCIN, CCNJ, COL9A2, MKS1, ANP32A-IT1, CIRSR, KCNN4, PLPPR4, TENM1, BAAT, HOMER2, POLH, HAS2, SRBD1, LOC257152, FLRT3, FAABTP, DBR1,
H4C4, RAI2, H2BC17, CD101, CEP112, CA11, PRB3, RAB36, PORCN, UBTD1, SEC14L2, ALDH2, H2AC17, SELENOP, TOM1, TUBA3C, CCP110, ASPHD1, PLEKHB1, PTK6, FAM222B, HOXA7, TNFRSF8

Gene set: orphenadrine-4537
